Gene list: selegiline-4146
Species: Homo sapiens
Database: Harmonizome dataset CMAP Signatures of Differentially Expressed Genes for Small Molecules
Set type: small molecule perturbation
Association: gene-small molecule associations by differential expression of gene following small molecule perturbation
Measurement: gene expression by microarray

Increased expression (99):
LTBP4, IRF9, SPOCK3, DVL2, NCOR2, CBLIF, CCKAR, MBD2, MARK4, MX2, FBLN1, TBCD, TUBA4B, CD248, WHRN, KMT2A, ISG15, ARSA, CEACAM3, INO80D, HOXA7, DTX2, KIR2DL1, F13A1, IFI6,
IFIT1, LCOR, FOLH1, HOXA11, CXCL8, GP2, SIX3, BST2, EHD2, CFDP1, PPP1R37, EPS8L3, NTRK3, KIF21B, DRD2, SERHL2, IFI27, IFNA14, IFITM1, C6, CD7, EXPH5, UCP1, KRT24, TTC9,
CFAP69, MED18, WNT2B, PLEKHF1, USP22, KCND3, ADD2, LINC00652, SOCS1, OAS1, CALB1, CASP4, BCAM, TSPAN32, CTSZ, DOCK6, CHST5, OAS3, ODAD2, SP110, PON3, IMPG2, RBP4, POLR2A, LMO3,
DDX60, OAS2, PSMB2, KCNJ8, CCL19, SP100, GADD45GIP1, AIM2, RPL35A, IFIT3, CACNA1H, BORCS6, SERPINA7, POFUT1, DOCK10, RABGAP1, XRCC4, PKD1L1-AS1, GBP1, LRCH4, PLXDC1, CCND2, HOXB5, PDHA2

Decreased expression (96):
ACKR5, ADGRG2, ALS2CL, AMT, AP1S1, APOLD1, ARHGEF17, ARRB1, ATP8B2, BAHCC1, CBL, CCDC71, CD8A, CDHR2, CENPO, CHML, CHRNA6, CHST8, CLBA1, CLSTN2, CNR2, COPG2IT1, CPB2, CRY2, CTAGE9,
CUL9, CYP26A1, DCAF13, DNAI4, DNM3, DNMT3A, DOCK1, DYSF, EGFL7, ENTPD5, ENTPD7, EXOC6B, FAM76A, GARRE1, GNG4, GTF2I, HDAC11, HEY2, HMOX1, HOXA4, HOXC4, HPS6, IFNA17, IGSF1, IL22,
ITGA3, KCNIP1, KCNN1, KHDRBS3, KMT5A, LAMA3, LATS1, LINC03124, LOC729164, LY6G6C, MAST3, MATK, MINAR1, MOB3B, MTHFD2L, N4BP2L2-IT2, NOS1AP, OR2B6, P2RY4, PIP5K1A, PRF1, PSG4, PTPRCAP, PTPRM, RASL11B,
RFPL3, RNF208, SKI, SLC34A2, SLC43A1, SREK1IP1, STARD3, STK16, TBC1D19, TMCC2, TMEM209, TOP6BL, TRIM25, UCHL1, VASH2, VIPR1, VPS9D1, YEATS2, ZBTB22, ZNF205, ZNF750
